# transfection with siRNA targeting metastasis suppressor ARGHDIB GSE53668 mcf7:258

Organism: Homo sapiens
Source: Enrichr library MCF7 Perturbations from GEO
Set type: genes differentially expressed in MCF7 cells after a perturbation
Resource: http://www.ncbi.nlm.nih.gov/geo/

Up-regulated or higher (460):
ABCE1, ABRACL, ACKR3, ACLY, ACTL6A, ADIPOR1, ADNP, AHCY, ALDH9A1, ALDOA, AMOTL2, AMZ2, ANKRA2, ANXA2, ANXA5, ANXA7, AP1S1, AP3S1, APEX1, APPBP2, AQP3, AREG, ARF4, ARL6IP1, ARL8B,
ARPC1B, ARPC2, ASAP2, ATP5F1E, ATP5MC3, ATP5MJ, ATP5MK, ATP6AP1, ATP6V0B, ATP6V0D1, ATP6V1A, ATP6V1F, ATXN7L3B, AZIN1, B2M, BAG3, BCAP31, BCAS3, BOD1, BRK1, BTBD1, BUB3, BZW1, C17orf58, C1D,
C1orf122, C1QBP, CAPNS1, CBX3, CCNB1, CCND1, CCNG1, CCT3, CD164, CD24, CDC123, CDC26, CDIPT, CDK4, CDKN1B, CEACAM6, CERS2, CHCHD2, CHCHD3, CHMP2B, CHMP3, CHSY1, CIAO2A, CIB1, CKS1B,
CKS2, CLDN7, CMC1, CMPK1, CMTR2, CNBP, CNIH1, COPS3, COPS5, COX7A2L, COX8A, COXFA4, CREG1, CSNK2B, CSRP1, CUTA, CYC1, CYFIP1, CYP1B1, CYP51A1, DAP3, DAZAP1, DBF4, DCAF6, DCAF7,
DCPH1, DCTPP1, DDB1, DDOST, DDX39A, DEK, DEPDC1B, DERL1, DHX40, DKK1, DLD, DNAJA1, DNAJB11, DNMT1, DOLPP1, DPH3, DPM1, DYNLT1, EBNA1BP2, EEF2, EFR3A, EID1, EIF1AX, EIF2S3, EIF3I,
EIF3M, ELOF1, ENOPH1, ERH, ETFA, F8A1, FIS1, FTH1, FTH1P5, FYTTD1, GABARAP, GABARAPL2, GADD45A, GCSHP5, GDE1, GET1, GHITM, GINM1, GINS1, GLO1, GMFB, GNA12, GNG10, GNG5, GOLPH3,
GPRC5A, GRB2, GTPBP4, H2BC12, HACD2, HARS1, HDGFL3, HNRNPC, HNRNPK, HPRT1, HSP90AB1, HSPA1A, HSPE1, INSIG1, ISOC1, ITGAV, ITM2B, JPT1, JTB, KDELR2, KIAA1191, KLF10, KLHDC2, KPNA2, KPNB1,
KRT10, KRT80, LAMTOR1, LAMTOR5, LAP3, LAPTM4A, LAPTM4B, LASP1, LMNB1, LOC100129361, LOC728825, LSM6, LXN, LYPLA1, MAD2L1, MAL2, MAPK6, MARCKSL1, MCM3, MDH2, ME1, METTL2A, MFSD1, MGAT4B, MICU2,
MIR21, MMADHC, MOAP1, MOB1A, MOB4, MORF4, MORF4L1, MREG, MRPL32, MRPL36, MRPL49, MRPS18B, MRPS23, MRPS28, MT-CO3, MTCH1, MTHFD2, MTPN, MYO1B, NAA38, NAA50, NAF1, NAP1L1, NARS1, NDUFA1,
NDUFB11, NDUFB4, NEDD8, NEK7, NELFCD, NHP2, NIP7, NME1, NOL11, NORAD, NPTN, NQO1, NRAS, NRIP1, NTAQ1, NUCLEOLIN, NXT1, OIP5, OSTC, PA2G4, PABIR2, PABPC4, PANK3, PAPSS2, PARD6B,
PARK7, PCBP1, PCNA, PEDS1, PEDS1-UBE2V1, PFN1, PFN2, PGAM1, PGRMC1, PHB1, PHB2, PHLDA2, PKIB, PLEKHB2, PLK2, PLOD2, PNMA1, PNPT1, POLE3, POLR2K, POM121C, PPA1, PPM1B, PPP1CC, PPP1R15B,
PPP3CA, PPT1, PRDX1, PRDX4, PRDX5, PRDX6, PRKAR2A, PRMT6, PSMA1, PSMA6, PSMB1, PSMB3, PSMB5, PSMC1, PSMD10, PSMD12, PSMD14, PSMG2, PTGES3, PTMAP5, PTP4A2, PTTG1IP, PUM1, RAB10, RAB25,
RAB6C, RACGAP1, RAD21, RAD23B, RAMAC, RAN, RAP1B, RAP2C, RBBP7, RBM3, RBX1, RCN2, REEP5, RFC3, RHOC, RHPN2, RMI2, RND3, RNF11, RNF114, RNF149, RNPS1, RPA2, RPA3, RPIA,
RPL22L1, RPL36, RPL36AL, RPL4, RPP40, RPS14P3, RPS26, RPS8, RPS9, RRAGA, RRS1, RTN4, RUMY4, S100A11, SAC3D1, SARAF, SCOC, SCP2, SDC4, SDCBP, SEC23A, SELENOS, SEMA3C, SERBP1, SERINC1,
SERINC5, SETP4, SF3B4, SF3B5, SF3B6, SKP1, SLBP, SLC12A2, SLC19A2, SLC25A24, SLC25A32, SLC25A39, SLC38A2, SLC38A6, SMG1P5, SMG8, SMNDC1, SMS, SNHG8, SNRPA1, SNRPB2, SNRPC, SNX6, SOD1, SPAG7,
SPCS1, SPTLC1, SRP19, SRSF11, SSNA1, SSR2, SSR4, ST13, STARD3NL, STARD7, STRA13, SUCO, SUPT4H1, SYNGR2, SYPL1, TAF11, TAF7, TATDN1, TAX1BP3, TBC1D9, TERF2IP, TLNRD1, TM2D3, TM9SF2, TM9SF3,
TMED2, TMEM123, TMEM128, TMEM14B, TMEM14C, TMEM203, TMEM243, TMEM258, TMEM64, TMX1, TNFRSF12A, TOMM20, TOMM5, TOMM6, TOMM7, TOP2B, TPBG, TPD52, TPD52L2, TPI1, TRAPPC4, TRMT112, TSPYL1, TSPYL4, TSTD1,
TUBA1A, TXN, UBA2, UBE2A, UBE2C, UBE2S, UBE2T, UBP1, UBQLN1, UBR7, UGCG, UGDH, UHRF1, UNC50, UNG, UQCR10, UQCRFS1, USP32, USP32P2, UXS1, VAMP7, VKORC1, VPS25, WDR45B, WDR82,
WDR83OS, XPOT, YRDC, YWHAG, YWHAQ, ZFAS1, ZMPSTE24, ZNF217, ZNF367, ZNG1A

Down-regulated or lower (140):
KARS1 PABPC1 TUBA1B AGR2 RPS27 RPS15A EBPL CRELD2 EEF1A1 LPCAT1 TMSB4X MYL12B HNRNPA1P10 EEF1G HSPB1 PTMA AGR3 ST6GALNAC2 SLIRP KRT18 H2BC5 RPL34 SFN BCAS2 RPS12
H2AC19 RPS20 TPT1 GAPDH ACTB RPS29 MYL12A RPS21 PRKAR1A RASEF RPS2 EEF1A1P9 CLIC3 SLC39A6 ATP5PB SLC25A5 MT-CO2 NACA GLRX2 LGALS3 MYL6 RPS14 MT2A H2AJ CFL1
RPL36A TUBA1C RPL39 RAB1A MT-ND2 COX7C TSPAN13 RAB5IF TPD52L1 NDUFB3 RPS23 SEC13 MRPS34 S100A10 NGRN RPLP0 LDOC1 RPS16 RPS17 GPD2 ARL6IP5 RPL12 H2AZ1 RPL24 SLC7A5
GSTM3 CLTC RPL7A H3-3B DYNC2I2 NET1 MRFAP1 H2BC12L ARMCX6 OAZ1 RPL35 ASS1 RPL32 RPS7 RPS19 RPL13AP6 HUWE1 RTRAF GLA UBC RPL23A CETN2 MT-ATP6 RPL21 H4C3
TMSB10 RPS5 RPLP1 RHOBTB3 RPS24 RPL41 NBPF9 SCD ACTG1 RPL6 KRT8 RPSA OSTF1 RPS18 HSPD1 TFF1 SYTL5 SRP9 ARPC1A MARVELD2 H3P6 RPL37A COX6C RPS15 RPL30
LGALS1 HSP90AA1 RPS4X ID2 MT-CO1 TUBB4B KRT19 EIF4A1 ID1 NTAN1 PPIA NPM1 RPL28 CEP15 RPS3A

Study: GSE53668
